SKF 89976A
Homo sapiens, Enrichr library Proteomics Drug Atlas 2023

Set type: proteins whose abundance changes after treatment with a compound
Resource: https://www.nature.com/articles/s41587-022-01539-0

Up-regulated or higher (142):
- PCLO (piccolo presynaptic cytomatrix protein)
- ARL13B (ARF like GTPase 13B)
- AKAP6 (A-kinase anchoring protein 6)
- SET (SET nuclear proto-oncogene)
- NPHP4 (nephrocystin 4)
- TBC1D13 (TBC1 domain family member 13)
- RB1CC1 (RB1 inducible coiled-coil 1)
- SAMTOR (S-adenosylmethionine sensor upstream of mTORC1)
- PTPRU (protein tyrosine phosphatase receptor type U)
- TNIP2 (TNFAIP3 interacting protein 2)
- CEP63 (centrosomal protein 63)
- GABPB1 (GA binding protein transcription factor subunit beta 1)
- SCMH1 (Scm polycomb group protein homolog 1)
- RFX2 (regulatory factor X2)
- TMEM222 (transmembrane protein 222)
- KDM8 (lysine demethylase 8 (putative))
- CMTM4 (CKLF like MARVEL transmembrane domain containing 4)
- ELF4 (E74 like ETS transcription factor 4)
- IL10RB (interleukin 10 receptor subunit beta)
- VPS41 (VPS41 subunit of HOPS complex)
- ABCA13 (ATP binding cassette subfamily A member 13)
- ZNF337 (zinc finger protein 337)
- ZNF142 (zinc finger protein 142)
- TRIM23 (tripartite motif containing 23)
- GTF2A1 (general transcription factor IIA subunit 1)
- SVIP (small VCP interacting protein)
- MARK4 (microtubule affinity regulating kinase 4)
- UBE2B (ubiquitin conjugating enzyme E2 B)
- PMS2 (PMS1 homolog 2, mismatch repair system component)
- HPCAL4 (hippocalcin like 4)
- CAMTA1 (calmodulin binding transcription activator 1)
- POFUT4 (protein O-fucosyltransferase 4)
- SERPINC1 (serpin family C member 1)
- TMPPE (transmembrane protein with metallophosphoesterase domain)
- ADCY9 (adenylate cyclase 9)
- MTA1 (metastasis associated 1)
- IL13RA1 (interleukin 13 receptor subunit alpha 1)
- GATD1 (glutamine amidotransferase class 1 domain containing 1)
- ETV6 (ETS variant transcription factor 6)
- MAN2A2 (mannosidase alpha class 2A member 2)
- PPHLN1 (periphilin 1)
- KMT2B (lysine methyltransferase 2B)
- AGRN (agrin)
- PTPN18 (protein tyrosine phosphatase non-receptor type 18)
- TFAP4 (transcription factor AP-4)
- STARD3 (StAR related lipid transfer domain containing 3)
- ANTKMT (adenine nucleotide translocase lysine methyltransferase)
- PRKCSH (PRKCSH beta subunit of glucosidase II)
- TSR2 (TSR2 ribosome maturation factor)
- BCL2L12 (BCL2 like 12)
- ZNF57 (zinc finger protein 57)
- ARAP2 (ArfGAP with RhoGAP domain, ankyrin repeat and PH domain 2)
- STX1A (syntaxin 1A)
- YAE1 (YAE1 maturation factor of ABCE1)
- SLC35A4 (solute carrier family 35 member A4)
- NEMP2 (nuclear envelope integral membrane protein 2)
- CYBA (cytochrome b-245 alpha chain)
- B2M (beta-2-microglobulin)
- SNAPIN (SNAP associated protein)
- RABEP1 (rabaptin, RAB GTPase binding effector protein 1)
- FUBP1 (far upstream element binding protein 1)
- PISD (phosphatidylserine decarboxylase)
- MROH6 (maestro heat like repeat family member 6)
- CPLANE1 (ciliogenesis and planar polarity effector complex subunit 1)
- DNAH14 (dynein axonemal heavy chain 14)
- SLC41A3 (solute carrier family 41 member 3)
- ADM (adrenomedullin)
- RNPEPL1 (arginyl aminopeptidase like 1)
- TRPC4AP (transient receptor potential cation channel subfamily C member 4 associated protein)
- HIF1A (hypoxia inducible factor 1 subunit alpha)
- NSUN3 (NOP2/Sun RNA methyltransferase 3)
- TRMT13 (tRNA methyltransferase 13)
- CDS1 (CDP-diacylglycerol synthase 1)
- CDC34 (cell division cycle 34, ubiquitin conjugating enzyme)
- TTLL4 (tubulin tyrosine ligase like 4)
- FAM89A (family with sequence similarity 89 member A)
- TXNDC15 (thioredoxin domain containing 15)
- ARL16 (ARF like GTPase 16)
- SARDH (sarcosine dehydrogenase)
- PFKFB3 (6-phosphofructo-2-kinase/fructose-2,6-biphosphatase 3)
- FKBP7 (FKBP prolyl isomerase 7)
- STMN2 (stathmin 2)
- RGN (regucalcin)
- ANP32A (acidic nuclear phosphoprotein 32 family member A)
- MYO7B (myosin VIIB)
- HSBP1 (heat shock factor binding protein 1)
- IGF1R (insulin like growth factor 1 receptor)
- MBLAC2 (metallo-beta-lactamase domain containing 2)
- NAP1L1 (nucleosome assembly protein 1 like 1)
- PEX5 (peroxisomal biogenesis factor 5)
- MED28 (mediator complex subunit 28)
- CCDC150 (coiled-coil domain containing 150)
- CES2 (carboxylesterase 2)
- XTBD1 (XRN2 binding domain containing 1)
- MUC16 (mucin 16, cell surface associated)
- TRIP11 (thyroid hormone receptor interactor 11)
- TBC1D31 (TBC1 domain family member 31)
- DCLK2 (doublecortin like kinase 2)
- TRIM35 (tripartite motif containing 35)
- NIN (ninein)
- MADD (MAP kinase activating death domain)
- AURKAIP1 (aurora kinase A interacting protein 1)
- SGTB (small glutamine rich tetratricopeptide repeat co-chaperone beta)
- ZNF428 (zinc finger protein 428)
- HS6ST1 (heparan sulfate 6-O-sulfotransferase 1)
- ZSCAN26 (zinc finger and SCAN domain containing 26)
- TSC22D2 (TSC22 domain family member 2)
- RAB30 (RAB30, member RAS oncogene family)
- PGRMC1 (progesterone receptor membrane component 1)
- CETN3 (centrin 3)
- ANKRD22 (ankyrin repeat domain 22)
- PSMA8 (proteasome 20S subunit alpha 8)
- ZNF524 (zinc finger protein 524)
- IFIH1 (interferon induced with helicase C domain 1)
- HAUS7 (HAUS augmin like complex subunit 7)
- ACD (ACD shelterin complex subunit and telomerase recruitment factor)
- KPNA5 (karyopherin subunit alpha 5)
- ZNF225 (zinc finger protein 225)
- FMNL1 (formin like 1)
- ACVR1B (activin A receptor type 1B)
- EMC10 (ER membrane protein complex subunit 10)
- RCN2 (reticulocalbin 2)
- CALU (calumenin)
- RIOX1 (ribosomal oxygenase 1)
- ZC3H12C (zinc finger CCCH-type containing 12C)
- ADCY10 (adenylate cyclase 10)
- WWC3 (WWC family member 3)
- TRMO (tRNA methyltransferase O)
- ZNF483 (zinc finger protein 483)
- ETV5 (ETS variant transcription factor 5)
- RETREG1 (reticulophagy regulator 1)
- ARID4A (AT-rich interaction domain 4A)
- AGFG2 (ArfGAP with FG repeats 2)
- WTAP (WT1 associated protein)
- NEK2 (NIMA related kinase 2)
- ARF4 (ARF GTPase 4)
- ERAP1 (endoplasmic reticulum aminopeptidase 1)
- ERI3 (ERI1 exoribonuclease family member 3)
- NDUFA11 (NADH:ubiquinone oxidoreductase subunit A11)
- LRP4 (LDL receptor related protein 4)
- LARP6 (La ribonucleoprotein 6, translational regulator)
- BCORL1 (BCL6 corepressor like 1)

Down-regulated or lower (143):
ACTB ACTR3B ADIRF ADPRHL1 ALG12 ALG8 ALK APOE ARID5B ASAP3 ASXL2 ATE1 ATG12 ATG4D B3GNT3 BBS4 BCKDHB BICRA CCDC73 CD63 CDC37 CINP CLN8 CNTRL COMTD1
CXCL16 DNAH1 DNAJC6 DPYSL2 EEF1A1 EEF1AKMT2 EEPD1 EIF3C EPB41L4B EPB41L5 FAM171B FGFBP1 FGFR1 FGGY FHL2 FHOD3 FN1 GALNT14 GID8 GPR180 HBA1 HDAC2 HEXIM2 HMGXB4 HRH1
IGFBP2 KDF1 KIAA1210 KLHL23 KLK6 LCMT2 LRRFIP1 LSM5 LUC7L2 MANBA MARCHF6 MED8 MEX3C MFGE8 MIMS2 MINDY4 MISP3 MOSPD1 MRPL12 MRPS21 MSMO1 MT2A MTFMT MYZAP NAGA
NDFIP1 NECTIN2 NFE2L3 NIT1 NOL3 NPHP3 OSGEPL1 P2RX4 PALB2 PDGFRL PIGG PIK3C2B PJA1 PLA2G6 PLXNB1 PNPLA8 POLR2M PPP2R5C PRR36 PTPN21 PTTG1IP RAB36 RAD52 RASSF3 RASSF5
RERE RGL3 ROGDI SERPINB8 SHC4 SLC26A6 SLC38A12 SLC38A9 SLC39A7 SNRNP35 SNX33 SOX6 SS18 TACSTD2 TFPI TGFB1I1 TIMM13 TIMM8A TK2 TMCO6 TMEM260 TMEM38B TMSB10 TNK2 TPM1
TSPYL2 USP18 USP48 WDR25 YIF1A YPEL5 ZCCHC24 ZDHHC8 ZGRF1 ZMYM5 ZNF394 ZNF408 ZNF430 ZNF445 ZNF513 ZNF567 ZNF823 ZSWIM7
